Gene set: 3hr naphthyl isothiocyanate
Species: Rattus norvegicus
Database: Enrichr library TG GATES 2020
Set type: genes differentially expressed in rat or human cells and tissues after a compound
Resource: https://toxico.nibiohn.go.jp/english/

Genes (106):
- Acsm3 (acyl-CoA synthetase medium-chain family member 3)
- Adora2b (adenosine A2B receptor)
- Por (cytochrome p450 oxidoreductase)
- Arpc4 (actin related protein 2/3 complex, subunit 4)
- Arrdc3 (arrestin domain containing 3)
- Tat (tyrosine aminotransferase)
- Bcl6 (BCL6, transcription repressor)
- Bcor (BCL6 co-repressor)
- Bmf (Bcl2 modifying factor)
- Ccn2 (cellular communication network factor 2)
- Cdh17 (cadherin 17)
- Cdkl4 (cyclin-dependent kinase-like 4)
- Cited2 (Cbp/p300 interacting transactivator with ED-rich tail 2)
- Coq10b (coenzyme Q10B)
- Cyb5b (cytochrome b5 type B)
- Cyp1a1 (cytochrome P450, family 1, subfamily a, polypeptide 1)
- Dpy19l4 (dpy-19 like 4)
- Dusp6 (dual specificity phosphatase 6)
- Edc3 (enhancer of mRNA decapping 3)
- Ednra (endothelin receptor type A)
- Ednrb (endothelin receptor type B)
- Efna1 (ephrin A1)
- Elovl6 (ELOVL fatty acid elongase 6)
- Epha2 (Eph receptor A2)
- Extl1 (exostosin-like glycosyltransferase 1)
- Fdft1 (farnesyl diphosphate farnesyl transferase 1)
- G0s2 (G0/G1switch 2)
- Gadd45a (growth arrest and DNA-damage-inducible, alpha)
- Gadd45g (growth arrest and DNA-damage-inducible, gamma)
- Galc (galactosylceramidase)
- Gck (glucokinase)
- Glyatl2 (glycine-N-acyltransferase-like 2)
- Got1 (glutamic-oxaloacetic transaminase 1)
- Gpr146 (G protein-coupled receptor 146)
- Gramd4 (GRAM domain containing 4)
- Hdhd3 (haloacid dehalogenase-like hydrolase domain containing 3)
- Hjv (hemojuvelin BMP co-receptor)
- Hmgcr (3-hydroxy-3-methylglutaryl-CoA reductase)
- Hmgcs1 (3-hydroxy-3-methylglutaryl-CoA synthase 1)
- Hsd17b7 (hydroxysteroid (17-beta) dehydrogenase 7)
- Id2 (inhibitor of DNA binding 2)
- Ier3 (immediate early response 3)
- Ifrd1 (interferon-related developmental regulator 1)
- Inhba (inhibin subunit beta A)
- Inhbe (inhibin subunit beta E)
- Insig1 (insulin induced gene 1)
- Irs2 (insulin receptor substrate 2)
- Irs3 (insulin receptor substrate 3)
- Isg20 (interferon stimulated exonuclease gene 20)
- Klf15 (KLF transcription factor 15)
- Klf2 (KLF transcription factor 2)
- Krt19 (keratin 19)
- Lmo7 (LIM domain 7)
- Lpin1 (lipin 1)
- Mad2l1bp (MAD2L1 binding protein)
- Mafb (MAF bZIP transcription factor B)
- Mid1ip1 (MID1 interacting protein 1)
- Msmo1 (methylsterol monooxygenase 1)
- Myc (MYC proto-oncogene, bHLH transcription factor)
- Nacc2 (NACC family member 2)
- Nfe2 (nuclear factor, erythroid 2)
- Nqo1 (NAD(P)H quinone dehydrogenase 1)
- Onecut2 (one cut homeobox 2)
- Parp4 (poly (ADP-ribose) polymerase family, member 4)
- Pbsn (probasin)
- Pcdh18 (protocadherin 18)
- Pcsk9 (proprotein convertase subtilisin/kexin type 9)
- Pde4b (phosphodiesterase 4B)
- Per2 (period circadian regulator 2)
- Plaat3 (phospholipase A and acyltransferase 3)
- Plau (plasminogen activator, urokinase)
- Pnisr (PNN interacting serine and arginine rich protein)
- Ppp1r3b (protein phosphatase 1, regulatory subunit 3B)
- Pptc7 (protein phosphatase targeting COQ7)
- Prmt2ip (PRMT2 interacting protein)
- Rab30 (RAB30, member RAS oncogene family)
- RBM12B1
- Rcan2 (regulator of calcineurin 2)
- Rpia (ribose 5-phosphate isomerase A)
- Rsad2 (radical S-adenosyl methionine domain containing 2)
- Sds (serine dehydratase)
- Sesn2 (sestrin 2)
- Sgk1 (serum/glucocorticoid regulated kinase 1)
- Slc13a4 (solute carrier family 13 member 4)
- Slc25a15 (solute carrier family 25 member 15)
- Slc25a25 (solute carrier family 25 member 25)
- Slc38a2 (solute carrier family 38, member 2)
- Srrm2 (serine/arginine repetitive matrix 2)
- Sv2b (synaptic vesicle glycoprotein 2b)
- Tent5a (terminal nucleotidyltransferase 5A)
- Tfrc (transferrin receptor)
- Thoc5 (THO complex subunit 5)
- Tnfaip2 (TNF alpha induced protein 2)
- Tom1l2 (target of myb1 like 2 membrane trafficking protein)
- Trib3 (tribbles pseudokinase 3)
- Tsc22d1 (TSC22 domain family, member 1)
- Tsku (tsukushi, small leucine rich proteoglycan)
- Tuba4a (tubulin, alpha 4A)
- Ubash3a (ubiquitin associated and SH3 domain containing, A)
- Wdr89 (WD repeat domain 89)
- Wsb1 (WD repeat and SOCS box-containing 1)
- Xiap (X-linked inhibitor of apoptosis)
- Zfp455l1 (zinc finger protein 455 like 1)
- ZFP750
- Zfp958l1 (zinc finger protein 958 like 1)
- ZMIZ1OS1
